Organism: Homo sapiens
Source: Enrichr library LINCS L1000 Chem Pert
Set type: genes differentially expressed after treatment with a drug or compound
Resource: https://clue.io/

Up-regulated or higher (73):
ABCB6 ADD3 ALDOC ASAH1 ASMTL ATP6V1D BASP1 CCDC92 CCNG2 CD24 CDC42BPA CEMIP2 CHIC2 CIRBP CTSB CYFIP2 CYP1B1 DAB2 DUSP1 EFNB2 EIF4G3 EPHA4 FZD7 GALC GPX1
GPX4 GRN H1-2 HSPA1A IRS2 KCNN2 KIF2C LBH LGMN LMO3 LRPAP1 MFAP5 MTSS1 MVP NADK NAV2 NBPF10 NEU1 NOTCH2 NOTCH2NLA NQO1 PALLD PCDH9 PDLIM5 PNKP
PPP3CA PRKAR2B RAB4A RASSF2 RPS27L RPS4Y1 RSRP1 SAT1 SCAND1 SLC11A2 SLC16A6 SLC1A4 SQSTM1 STXBP1 TAX1BP3 TM7SF2 TUBA1A TXNRD1 UCP2 WASHC4 WDTC1 WWC3 ZMAT3

Down-regulated or lower (66):
- KRT18 (keratin 18)
- IGL (immunoglobulin lambda locus)
- DEPTOR (DEP domain containing MTOR interacting protein)
- IGKC (immunoglobulin kappa constant)
- SLC35F2 (solute carrier family 35 member F2)
- MYC (MYC proto-oncogene, bHLH transcription factor)
- ENPP2 (ectonucleotide pyrophosphatase/phosphodiesterase 2)
- PROM1 (prominin 1)
- GATM (glycine amidinotransferase)
- MAL (mal, T cell differentiation protein (MAL blood group))
- FGFR1 (fibroblast growth factor receptor 1)
- AQP1 (aquaporin 1 (Colton blood group))
- PDLIM1 (PDZ and LIM domain 1)
- JADE2 (jade family PHD finger 2)
- GPR171 (G protein-coupled receptor 171)
- CD48 (CD48 molecule)
- CRYZ (crystallin zeta)
- CALB1 (calbindin 1)
- GRB14 (growth factor receptor bound protein 14)
- C7 (complement C7)
- RARRES2 (retinoic acid receptor responder 2)
- DLK1 (delta like non-canonical Notch ligand 1)
- ESR1 (estrogen receptor 1)
- GAL (galanin and GMAP prepropeptide)
- PLAC8 (placenta associated 8)
- AQP3 (aquaporin 3 (Gill blood group))
- MPO (myeloperoxidase)
- HSPA8 (heat shock protein family A (Hsp70) member 8)
- GUCY1A1 (guanylate cyclase 1 soluble subunit alpha 1)
- IFITM1 (interferon induced transmembrane protein 1)
- ARHGDIA (Rho GDP dissociation inhibitor alpha)
- CD74 (CD74 molecule)
- ANXA1 (annexin A1)
- PEX11A (peroxisomal biogenesis factor 11 alpha)
- MCM3 (minichromosome maintenance complex component 3)
- CXCL9 (C-X-C motif chemokine ligand 9)
- ST6GAL1 (ST6 beta-galactoside alpha-2,6-sialyltransferase 1)
- NIBAN1 (niban apoptosis regulator 1)
- ITM2C (integral membrane protein 2C)
- HS3ST1 (heparan sulfate-glucosamine 3-sulfotransferase 1)
- POLE2 (DNA polymerase epsilon 2, accessory subunit)
- KRT13 (keratin 13)
- SLC38A1 (solute carrier family 38 member 1)
- HLA-DPA1 (major histocompatibility complex, class II, DP alpha 1)
- PYCR1 (pyrroline-5-carboxylate reductase 1)
- LY6E (lymphocyte antigen 6 family member E)
- HLA-DRB1 (major histocompatibility complex, class II, DR beta 1)
- GBP2 (guanylate binding protein 2)
- MGP (matrix Gla protein)
- S100A2 (S100 calcium binding protein A2)
- HLA-DRA (major histocompatibility complex, class II, DR alpha)
- SRGN (serglycin)
- CXCL10 (C-X-C motif chemokine ligand 10)
- GPC3 (glypican 3)
- LMNB1 (lamin B1)
- HLA-DPB1 (major histocompatibility complex, class II, DP beta 1)
- PITX1 (paired like homeodomain 1)
- BCHE (butyrylcholinesterase)
- PLK1 (polo like kinase 1)
- TRIM14 (tripartite motif containing 14)
- NR1H2 (nuclear receptor subfamily 1 group H member 2)
- TEX10 (testis expressed 10)
- TPD52 (tumor protein D52)
- DUSP2 (dual specificity phosphatase 2)
- SUB1 (SUB1 regulator of transcription)
- PXMP2 (peroxisomal membrane protein 2)

Gene list: LJP008 HT29 24H-(+)-JQ1-0.37
